# BRD-K53094498

Organism: Homo sapiens
Source: Harmonizome dataset LINCS L1000 CMAP Chemical Perturbation Consensus Signatures
Set type: small molecule perturbation
Association: gene-small molecule associations by differential expression of gene following small molecule perturbation
Measurement: gene expression by L1000 assay

Increased expression (199):
TYR, OCA2, CDH3, RARRES2, TSPY1, TGIF2, PRSS23, PTGS1, ZDHHC14, RASGRP3, CARD8, SASH1, SP140, STARD13, DNAH3, ASMTL, BLMH, AHCY, PGM1, GATA2, HCLS1, ASRGL1, RPS6KA5, C3, BIRC7,
ABCG4, IRF4, STIMATE, SEMA3B, HERC6, SOX10, TUBA4B, CHRNA2, ZNF629, NDUFA7, CCKBR, BARX2, DNAAF1, LARGE1, ADAM19, SLC66A2, C2CD2, RUVBL2, HTR3A, RFX2, ATP10A, MGAT3, MFF, NHERF4, GPER1,
RSAD2, DAG1, SPON1, CDKL2, IFIT3, COPS2, RASSF7, IFI27, NFKBIA, COX5A, HABP4, CAPN3, NPEPL1, MUC16, MS4A1, HEY1, PRDX6, PPT2, IMPDH2, CTSH, CD1C, EREG, RPL29, GLI1, INCENP,
PMEL, PLPP1, MYBPC3, LOXL1, SLC67A1-AS, DHCR24, NR2F2, POU2F2, CTBP2, ST6GALNAC2, MX2, NOTCH4, SLC6A12, CARMIL1, PSME1, ENTPD1, HOXA11, USP14, ZNF106, PDZK1, WIPI1, RUNDC3B, ARHGAP15, MOXD1, TCAP,
ILF2, GBA3, ZFTRAF1, RPL13, PNMA8A, OSBPL9, HEY2, BTN2A3P, CCDC69, CORT, TBC1D9B, BBOX1, ZNF337, HOXA3, KLK6, NPR1, FOXO1, DNAAF8, PPIB, RPLP2, AHNAK2, DPP6, CD80, PLPPR4, LPXN,
HLA-E, HTR2B, STX11, AMBRA1, SQOR, THEM6, CLDN10, CD40LG, RIPK4, ARHGDIB, SCEL, SLC7A1, SORBS1, CYP2J2, GATA3, KCNAB2, HIF3A, MORN1, LILRA4, EHD4, GIT1, CBR3, PLXNC1, FRMD4B, SEC11A,
CD70, EVL, MAB21L4, PLAAT3, FUZ, GUCY1A1, PCDHB12, EFCAB6, MADCAM1, TAOK3, RBM3, SLURP1, ADGRG1, FAM174B, VCAN, PTDSS2, WNT6, PSPN, MOSPD3, LILRB1, FHOD3, ASAP1, SLF2, JAG2, GEMIN7,
PLEK, C21orf91, PDE9A, GPR143, PTPN1, POLDIP2, NFKBIE, CHRNA10, BECN1, EBI3, ZNF446, DNAH7, TEKT2, SERPINB13, BNC2, NR6A1, OSGIN1, CCDC57, TMED9, BAMBI, SLC24A3, DOCK2, TBC1D16, SCD

Decreased expression (319):
LAMA3, CLASRP, LCOR, HRH4, GNAT3, TAF7L, ARSJ, SMG7-AS1, SEMG1, B3GALT2, PURG, ZFP69B, IFNA2, ZNF471, PAQR5, CEP97, ST3GAL1, DHFRP3, PJA1, ZNF214, SEMG2, MAN1C1, NSUN7, ATP6V0A4, ACAN,
ECT2, TSPAN2, NEUROD1, NOVA1, DGKE, HS3ST3B1, ZNF571, BDKRB1, CDON, LSG1, TRIM3, ZNF480, NPVF, SYCE1L, DCAF17, NPC1L1, BAIAP2L2, CCDC93, HAPLN1, AGBL3, CMKLR2, MTRF1L, SPATA6L, IL6, ZKSCAN8,
TRPC4, DMP1, FOXI1, TRPC5, MMP20, ZNF573, TNFAIP1, APP, CHRNB4, TRA2B, ADAM7, PROX1, HBB, ZNF674, AFAP1, SCN9A, PCYT1B, PCSK1, SPO11, MAGEC3, FBXO4, RCOR3, SIX2, ZNF84, PRMT8,
GCM2, PDE6C, PDE12, PCOLCE2, RARS2, IL11RA, GLP2R, LARP6, FCGR1A, NONO, IFNA5, RPS6KA6, TAT, BPI, AIRIM, TACR1, H2BC17, BUB3, TRPA1, H1-10, HCRTR2, TAF1B, TAS2R10, PIMREG, C1GALT1,
POU2F3, ENG, PMCHL1, TRMT5, ZNF407, RGS4, IST1, OPCML, SLC35F5, HGF, NUP62CL, RFPL1, PRPS1, TGFBR1, SCARB2, TVP23B, CLCA3P, COLGALT2, IGHMBP2, MANEA, PLPP3, CHMP3, TCP10L3, GREM2, CCDC121,
VEGFA, MID1IP1, ARMCX6, INSM1, LINC00588, SMAD5-AS1, BLZF1, ZNF80, FAM169A, MTMR8, NACA2, KIAA0408, KRTAP1-1, OXSR1, UBE2D3, USP27X, LRP5L, PHF14, TPST2, PCNX4, FGF12, IFNA1, THAP9, CFAP43, TFAP2B,
CENPT, DSP, BCOR, ODAM, SRD5A3, KCNC4, MAP1B, ASB1, PDC, CEACAM8, ZNF81, SEZ6L, GAD1, SYNCRIP, MORC1, KRTAP4-7, MAPK8IP3, CFTR, LRRC31, TIMM8A, SLC2A3, EDDM3B, AKR1D1, ATP13A3, MAGIX,
COLEC10, CD34, AKAP8L, ASB8, FPGT, PCDHA9, DDX5, NHERF2, HCN4, HSD11B2, RUNX2, ADAM22, PLXND1, DIAPH3, RAB7A, MCF2L2, TTI2, HERC4, PADI4, DGCR8, MC3R, TENT4A, ITGA9, GSE1, GARNL3,
MAP3K7CL, U2AF2, ZNF780B, STAG2, IL11, DENND4A, FGFR1, PIWIL1, TAS2R8, PDE1C, KIFBP, AFF3, OPN1SW, FUT9, USP7, ARL15, TIMP4, VEGFC, MINK1, AMMECR1, GRIK2, ST18, CYP3A43, ANKH, CLCNKB,
LDLRAP1, RPL23AP7, JUNB, SLCO1B3, IL24, PLAAT1, LRCH3, CKAP4, NTRK2, POLR2C, STAB2, DCTN5, PYHIN1, ADD3, TAS2R9, ALX3, CD68, RAB9BP1, PDE5A, TLL1, G3BP2, KIF4A, DUSP6, MAGI2, FAM13A,
JARID2, GALNT8, GYPA, AMELX, HMGN5, PAPOLB, ZNF23, NPTX1, MYL6, RNF17, EDDM3A, ZNF484, ZNF41, PSMG1, AZGP1P1, RASA1, PF4V1, IGFBP1, OPRM1, ZNF157, TCFL5, FAM204A, PRKAA2, IMPG1, CCNI,
FAM13C, QSOX1, TNIP3, PDE2A, GAS6, BDNF, CYP39A1, RPAP3, GYPB, TRAF5, USP21, GPX5, ACADSB, HNRNPA3P1, GTF2E2, CAMP, SGCG, GREM1, CFAP68, MORC3, STAG3L4, OR2F2, SCML2, PAX4, ADAMTS6,
CA11, ARCN1, FHOD1, TAS2R3, PRKG1, GABRA6, PTGFR, POU1F1, XPNPEP3, MAP7, SIGLEC6, RHD, SCPEP1, SMG1, SMAD9, ANKRD55, RGS3, SETMAR, JUP
